Organism: Homo sapiens
Source: Harmonizome dataset CMAP Signatures of Differentially Expressed Genes for Small Molecules
Set type: small molecule perturbation
Association: gene-small molecule associations by differential expression of gene following small molecule perturbation
Measurement: gene expression by microarray

Increased expression (99):
OR7E24, CYP7B1, IFT54, CBL, ARMC9, LARP7, ADPRH, GLRA3, WNT2B, SLC4A4, ICOSLG, WDR62, PDE4DIP, ZNF675, DMBT1, HLA-DRB1, ARHGAP26, ALPG, PGPEP1, GTPBP1, SRCAP, PATZ1, ST3GAL4, ZNF76, PCNX1,
HSPA6, NR2F6, TONSL, CA5B, DGKA, PDGFB, GIT1, RABGAP1, ZNF219, DYRK1B, OR12D3, MAPK8IP1, PIK3CB, SULF1, ADAM3A, CLDN11, CDC14A, S100A5, EML2, ITGAM, MED28, ZFPL1, TPP1, CAPN9, AGPAT4,
KLHL25, ADCY6, LGALS8, TSKS, DNAJB9, SAMD4A, SIGLEC6, GFI1, RPH3AL, IFIH1, VIPR2, HABP4, LINC00115, NAV3, FRMD8, ZNF117, TFAP2C, AURKA, ACTG2, ZNF214, DCAF11, SIDT2, ENOX2, ESRRG, HCFC1R1,
ICA1, ALOX5, UPK2, IKZF5, PLEKHF1, PI4K2A, PYHIN1, HECW1, ELSPBP1, L3MBTL1, GOSR2, MAN1C1, KCNAB2, BAAT, IBA57, SIGLEC8, B4GALT1, SAA3P, FDPS, PDGFA, TACR1, HNMT, HAPLN1, HSD17B6

Decreased expression (97):
TXLNG NAALAD2 CTSO SH2D4A GLS2 H3C11 IL32 ERMAP MCPH1 PLA2G2A SYNGR3 SCUBE3 CPAP ZNF286A ZNF606 THBS3 HOXA7 EHF AMH NR1H4 CD72 RNF125 PLD2 PPFIA4 ALS2CL
DEF6 RNF126P1 CISH ICOS SCG5 LOC100127972 PRB3 ANKRD36 AMT ZNF711 OR7E47P NNAT OSMR TRIM21 NRN1 RNF19A MPP3 CCT6B PHC1 COMP FRS3 IGSF3 MYOZ1 ERAP2 WDR91
PRR14L FOXRED2 SOX30 GADD45G PRKAA2 MBTD1 FMO4 RAPSN ABCG2 HOXA1 ACADSB ANKRD2 TRMT9B IL11RA PAIP2B SLC4A8 CNNM4 PWAR5 IL1RAPL2 TUT1 CRISP2 KCNF1 ALOX5AP SEC14L2 FAM110B
PRDM14 H2AC15 TAF15 CLEC10A PTTG2 NTF3 MTSS2 NT5M ZNF208 SAMD9 DENND2B NDP SCGB2A2 HAMP SNORA21 COQ6 PDE8B CIDEB TNFRSF17 SLC35F6 OSBP2 TEDC2

Set: eticlopride-4634
